Doxorubicin (hydrochloride)_HEC-1-A
Homo sapiens, Harmonizome dataset Tahoe Therapeutics Tahoe 100M Perturbation Atlas

Doxorubicin (hydrochloride) perturbation in HEC-1-A cell line (Tahoe Therapeutics)

Set type: drug perturbation
Association: gene-drug perturbation associations by differential expression of gene following drug perturbation
Measurement: gene expression by RNA-seq

Increased expression (100):
POLR2A, MATR3, CCNL1, HELZ, KDM3A, DDX5, OGA, APP, TNIP1, PCBP2, KDM6A, YTHDC1, NEK7, RNF145, TOP2B, USP9X, RPSA, TNRC6A, NCKAP1, CCDC93, WDFY3, ZNF292, RLF, CTNNB1, FXR1,
NUP54, ARID2, FHIP1A, PIK3C2A, LRRFIP2, PDS5B, BTAF1, SPOPL, ATP11B, RNF213, EEF2, ANKRD28, ADAM9, USP3, ZMYM2, ARID4B, TNKS, DDX3X, WDR43, KDM1A, PHC3, CD46, KIF5B, EEF1A1, SNX4,
MSI2, ECPAS, YWHAG, PAWR, EIF4H, DDX17, ARL15, GPCPD1, MAP3K2, PPP2R2A, DHX15, CREBRF, ZNF148, PDCD6IP, QKI, COG5, OLA1, TNFRSF10D, PUM1, FUBP1, UGCG, SRPK2, DHX9, HERC1, EIF4A2,
WAC, AMBRA1, PCM1, RAD23B, CENPC, KMT2E, PTBP2, DENND4A, TPD52, LNPK, TFG, HERC3, TENT2, SCAF4, RBM33, PPME1, GMPS, USP33, MED13, SNX9, KLHL24, SMG1, GAPVD1, NUP58, PCNX1

Decreased expression (100):
- MT2A (metallothionein 2A)
- GAPDH (glyceraldehyde-3-phosphate dehydrogenase)
- TMSB10 (thymosin beta 10)
- ASPH (aspartate beta-hydroxylase)
- DCBLD2 (discoidin, CUB and LCCL domain containing 2)
- ALCAM (activated leukocyte cell adhesion molecule)
- HSP90AA1 (heat shock protein 90 alpha family class A member 1)
- ACTG1 (actin gamma 1)
- PAX8 (paired box 8)
- RPL35A (ribosomal protein L35a)
- PSD3 (pleckstrin and Sec7 domain containing 3)
- PTMA (prothymosin alpha)
- FTL (ferritin light chain)
- RPL23 (ribosomal protein L23)
- SVIL (supervillin)
- RPS6 (ribosomal protein S6)
- LRRFIP1 (LRR binding FLII interacting protein 1)
- RPS8 (ribosomal protein S8)
- ENO1 (enolase 1)
- AHNAK (AHNAK nucleoprotein)
- PRELID2 (PRELI domain containing 2)
- CD44 (CD44 molecule (IN blood group))
- TPT1 (tumor protein, translationally-controlled 1)
- CCND1 (cyclin D1)
- LAMB3 (laminin subunit beta 3)
- RPL31 (ribosomal protein L31)
- TPM4 (tropomyosin 4)
- HMGA2 (high mobility group AT-hook 2)
- RPL19 (ribosomal protein L19)
- RPS19 (ribosomal protein S19)
- ITGA3 (integrin subunit alpha 3)
- RPL12 (ribosomal protein L12)
- RPL34 (ribosomal protein L34)
- RBMS3 (RNA binding motif single stranded interacting protein 3)
- SIPA1L3 (signal induced proliferation associated 1 like 3)
- LAMC2 (laminin subunit gamma 2)
- ZBTB20 (zinc finger and BTB domain containing 20)
- AGAP1 (ArfGAP with GTPase domain, ankyrin repeat and PH domain 1)
- KRT7 (keratin 7)
- RAD51B (RAD51 paralog B)
- HSPA5 (heat shock protein family A (Hsp70) member 5)
- LPP (LIM domain containing preferred translocation partner in lipoma)
- RHEX (regulator of hemoglobinization and erythroid cell expansion)
- MACROD2 (mono-ADP ribosylhydrolase 2)
- RPLP1 (ribosomal protein lateral stalk subunit P1)
- FHIT (fragile histidine triad diadenosine triphosphatase)
- RPS3 (ribosomal protein S3)
- RPL37A (ribosomal protein L37a)
- RPS27A (ribosomal protein S27a)
- EGFR (epidermal growth factor receptor)
- CREB5 (cAMP responsive element binding protein 5)
- ANXA2 (annexin A2)
- ZFP36L1 (ZFP36 like 1 zinc finger CCCH-type)
- FLNB (filamin B)
- PMEPA1 (prostate transmembrane protein, androgen induced 1)
- LDHA (lactate dehydrogenase A)
- RPL9 (ribosomal protein L9)
- RPL26 (ribosomal protein L26)
- S100A10 (S100 calcium binding protein A10)
- S100A9 (S100 calcium binding protein A9)
- RPL11 (ribosomal protein L11)
- BPTF (bromodomain PHD finger transcription factor)
- RPS12 (ribosomal protein S12)
- UBE2E2 (ubiquitin conjugating enzyme E2 E2)
- INTS6 (integrator complex subunit 6)
- VCL (vinculin)
- RACK1 (receptor for activated C kinase 1)
- DLC1 (DLC1 Rho GTPase activating protein)
- RPS17 (ribosomal protein S17)
- BRIP1 (BRCA1 interacting DNA helicase 1)
- IMMP2L (inner mitochondrial membrane peptidase subunit 2)
- B2M (beta-2-microglobulin)
- RPL35 (ribosomal protein L35)
- RPLP2 (ribosomal protein lateral stalk subunit P2)
- ATXN1 (ataxin 1)
- SMYD3 (SET and MYND domain containing 3)
- SH3KBP1 (SH3 domain containing kinase binding protein 1)
- PKM (pyruvate kinase M1/2)
- RPL5 (ribosomal protein L5)
- RPS14 (ribosomal protein S14)
- BICD1 (BICD cargo adaptor 1)
- HMGA1 (high mobility group AT-hook 1)
- NDRG1 (N-myc downstream regulated 1)
- PATJ (PATJ crumbs cell polarity complex component)
- LAMA4 (laminin subunit alpha 4)
- S100A6 (S100 calcium binding protein A6)
- RPL32 (ribosomal protein L32)
- OSBPL10 (oxysterol binding protein like 10)
- RPS13 (ribosomal protein S13)
- GNB1 (G protein subunit beta 1)
- FNDC3B (fibronectin type III domain containing 3B)
- RPL36 (ribosomal protein L36)
- CAPN2 (calpain 2)
- ITGB8 (integrin subunit beta 8)
- ANXA3 (annexin A3)
- EIF1 (eukaryotic translation initiation factor 1)
- HSP90AB1 (heat shock protein 90 alpha family class B member 1)
- RPS16 (ribosomal protein S16)
- LIMCH1 (LIM and calponin homology domains 1)
- SHANK2 (SH3 and multiple ankyrin repeat domains 2)
